Gene list: CPC006 A375 24H-pj 34 hydrochloride-10.0
Species: Homo sapiens
Database: Enrichr library LINCS L1000 Chem Pert
Set type: genes differentially expressed after treatment with a drug or compound
Resource: https://clue.io/

Up-regulated or higher (51):
- SEC63 (SEC63 protein translocation regulator)
- KIF22 (kinesin family member 22)
- INPP5D (inositol polyphosphate-5-phosphatase D)
- KIR3DL1 (killer cell immunoglobulin like receptor, three Ig domains and long cytoplasmic tail 1)
- NPR1 (natriuretic peptide receptor 1)
- SPICE1 (spindle and centriole associated protein 1)
- DCAF11 (DDB1 and CUL4 associated factor 11)
- NR0B1 (nuclear receptor subfamily 0 group B member 1)
- IL5RA (interleukin 5 receptor subunit alpha)
- CNOT4 (CCR4-NOT transcription complex subunit 4)
- TRAM2 (translocation associated membrane protein 2)
- NR1H2 (nuclear receptor subfamily 1 group H member 2)
- EI24 (EI24 autophagy associated transmembrane protein)
- NEU2 (neuraminidase 2)
- AHR (aryl hydrocarbon receptor)
- CROCCP3 (CROCC pseudogene 3)
- IL6ST (interleukin 6 cytokine family signal transducer)
- ELOVL6 (ELOVL fatty acid elongase 6)
- RBKS (ribokinase)
- CCKBR (cholecystokinin B receptor)
- PRAMEF11 (PRAME family member 11)
- FYN (FYN proto-oncogene, Src family tyrosine kinase)
- PRPF4 (pre-mRNA splicing tri-snRNP complex factor PRPF4)
- DGCR6L (DiGeorge syndrome critical region gene 6 like)
- DAPK1 (death associated protein kinase 1)
- ZNF493 (zinc finger protein 493)
- NR0B2 (nuclear receptor subfamily 0 group B member 2)
- NPAS2 (neuronal PAS domain protein 2)
- MISP (mitotic spindle positioning)
- IFT122 (intraflagellar transport 122)
- DYNLT3 (dynein light chain Tctex-type 3)
- CCDC30 (coiled-coil domain containing 30)
- APOE (apolipoprotein E)
- YME1L1 (YME1 like 1 ATPase)
- HUNK (hormonally up-regulated Neu-associated kinase)
- MTCL1 (microtubule crosslinking factor 1)
- CTNNAL1 (catenin alpha like 1)
- HUS1 (HUS1 checkpoint clamp component)
- EXOSC4 (exosome component 4)
- KAT8 (lysine acetyltransferase 8)
- HIC2 (HIC ZBTB transcriptional repressor 2)
- ZNF329 (zinc finger protein 329)
- NPAS1 (neuronal PAS domain protein 1)
- SMYD3 (SET and MYND domain containing 3)
- WASHC3 (WASH complex subunit 3)
- ITPR1 (inositol 1,4,5-trisphosphate receptor type 1)
- KIF18B (kinesin family member 18B)
- P4HA2 (prolyl 4-hydroxylase subunit alpha 2)
- CEP76 (centrosomal protein 76)
- FSD1 (fibronectin type III and SPRY domain containing 1)
- TAF6 (TATA-box binding protein associated factor 6)

Down-regulated or lower (24):
AKR1C1, AQP1, ARFIP1, ARID1A, ATF7IP, BCR, CACNG4, CCL11, CDK2, CLDN7, COL11A2, CPS1-IT1, CREBBP, CREBZF, CRK, CSNK2A1, DCT, FPGS, HADHB, HCG4, HSBP1, RPL39L, VCAN, YJU2
